Dioxin Liver 0.1 GSE62902
Mus musculus, Enrichr library RNA-Seq Disease Gene and Drug Signatures from GEO

Study: GSE62902
Set type: genes differentially expressed between conditions of a GEO RNA-seq study
Resource: http://www.ncbi.nlm.nih.gov/geo/

Up-regulated or higher (498):
Ptprd, Ugt2b5, Slc17a2, Cfhr2, Eif4g2, Gm17131, C8a, Aldh7a1, Tomm70a, Cxcl12, Igfbp1, Amd1, Gm17132, Gm45038, Akr1d1, Eif1a, Pros1, Ubr5, Trip12, Slco1a1, Zfp207, Gsta3, Mup1, Ppp1r15b, Mup7,
Acsm1, Gm42669, AI182371, Otud4, Bcl6, Ttpa, Apob, Nucleolin, Ugt1a6a, Akr1c14, Nr1h4, Ddx21, Os9, Nars1, Ttc14, Srsf6, Gm5641, Rbm47, Pcp4l1, C9, Hdlbp, Acbd5, Cyp2c68, Cyp8b1, Fn1,
Stat3, Fermt2, Mlxipl, Gm42927, Sult2a1, Cfh, Eif5, Cflar, Hnrnpa2b1, Fah, Itih3, Gm4631, Aldh1a1, Hacd3, Ubb, Dnajc3, Mup16, Ppm1k, Eif3a, Tardbp, Hyou1, H2-D1, Sdc4, Steap4, Srsf5,
Gm10275, Dcun1d1, Apoa1, Secisbp2l, Dnaja1, Larp4, Bhmt, Cfb, Mup17, Itih1, mt-Nd4l, Tsc22d3, Rps18, Eef1a1, Lrp1, Usp24, C4b, Nrn1, Mup20, Cacul1, Lrrc58, Rnase4, Dbt, Macf1, Ugt3a2,
Hsp90aa1, Slc31a1, Wapl, Serpina10, Saa2, Etnk1, mt-Cytb, Sord, Cyp2c54, Mug3-ps, Abca8a, Cyp3a44, Angptl3, Cpeb4, Rrbp1, Ces1d, Prg4, Mup9, Tsku, Gjb2, Itgb1, Gm28661, F9, Nr1i3, Zfp106,
Mtus1, Ahctf1, Crp, Ipo7, Smarca2, Atp5f1b, Dnajb9, Hspa4, Zbtb20, Abcc3, Chd4, Ugt2b35, Cyp2a5, Mat1a, Agpat2, Keg1, Aldh1l1, Rplp0, Eef2, Slc35d1, Cpt1a, Myh9, Cps1, Ahsg, Baat,
B4galt1, Fubp1, Cyp2c50, Serpina1c, Serpina1e, Hacl1, Pcyox1, Lman1, Amfr, Gspt1, Serpina1b, Chd1, Eif4a-ps4, Mfsd1, Ahcyl, Lipa, Ddx3x, Hnf4a, Slc46a3, Edem1, Luc7l2, Il6ra, Fpgs, Cyp2c29, Arhgap5,
Aplp2, Huwe1, Ppp1r3b, Slc1a2, Srsf1, Nktr, Nop58, Aifm1, Aox3, Coq8a, Ces3b, Cth, Flnb, Lifr, Egfr, Yme1l1, Ddi2, Noct, Gcdh, Ube3a, Plcxd2, Fgg, Usp9x, Chdh, Atxn7l3b,
Fgb, C3, Serpina1a, Ddx17, Cd302, Mup2, Hnrnpu, Nedd4, Adh5, Enpp2, Tmt1a, Kyat3, Pon1, Prox1, Serinc1, Ugt1a1, Cyp1a1, Sec63, Raph1, Bnip3, Ccnd1, Hjurp, Cyp7a1, Cpn2, Chd3,
Trp53inp2, Proz, Tmem72, Fus, Ugt1a9, Hp, Srsf11, Hnrnph1, Il1r1, Abce1, Caprin1, Ddx5, Ces1b, Ephx1, Hspa8, Slc22a26, Sult1d1, Tfr2, mt-Nd5, Lcn2, AC149090, Baz1b, Cgnl1, Rpl7l1, Hspd1,
Slc39a14, Cpb2, Orm1, Lars2, Acsl4, Deptor, Shld2, Cyp2b10, Arrdc3, Ugt2b1, Ivd, Gbp11, Pcx, Prpf4b, Osgin1, Gm42785, Ugt2b36, Cyp4v3, Cp, Ddx6, Glyctk, Iigp1, Rpl10, F13b, Mup13,
Mthfd1, Xbp1, Mat2a, Gtpbp4, Nnmt, Ogt, Golga4, C4bp, Mbnl1, Ldhd, Serpina3k, Clpx, Cfi, Top1, Serbp1, Atp1a1, Cyp2j5, Selenbp1, Hsph1, Pabpc1, Col18a1, Gm5537, Csde1, Eif4a2, Eif3j2,
Ibtk, Cdh2, Hpx, Cfhr1, Cyp3a13, Abcb11, Chd9, Lcat, Itih4, Serpinf2, Rpl4, Ccpg1, Sec62, Cyp2e1, Gm15542, Ppm1b, Gm28439, Rps2, Aldh8a1, Gk, Glul, Apoe, Syncrip, Glyat, Ccnl2,
Cpsf6, Arl5a, A1cf, Mia3, Mib1, Hectd2, Pzp2, Gfra1, Cert1, Hrg, Sppl2a, Tax1bp1, Txnrd1, Htatip2, Serpina3m, Cpox, Atp11c, Acnat2, Gpld1, Tat, Amy1, Hspa9, Aass, Sfpq, Rpsa-ps10,
H6pd, Trim25, Cyp2d9, Zfp970, Myo1b, Por, Plg, Arl6ip1, Ass1, Mup15, Gm37515, Lpgat1, Chpt1, Fmo5, Mug1, Il6st, Npm1, Mup19, Cyb5a, Ccdc47, Apon, Iqgap2, Acox1, Irgm2, Atp2a2,
Hsp90b1, Cyp2c70, Hc, Gm12671, Fndc3a, F5, Mmut, Helz2, Adipor2, Pigr, Man2a1, Saa1, Mbl1, Fads6, Entpd5, Fmo1, Cyp1a2, Hectd1, Hsd17b2, Iigp1c, Tdo2, Ugt2b34, Gm10359, Ubc, Pik3r1,
Lrg1, Hspa5, Xdh, Rbm25, Fmo3, Aldh2, Saa4, Fetub, Cfhr4, Abca1, Epm2aip1, Ces1f, Golgb1, Ranbp2, Abcc2, Slco1b2, Gc, Paqr9, Ldha, Plpp3, Alas1, Rorc, Pdia4, Gck, Myo18a,
Sardh, Manf, Comt, Fga, Gstp1, Hnrnpf, Clu, Ncoa4, Gckr, Serpina3n, Onecut1, Fgl1, Ivns1abp, B3galt1, Uso1, G6pc1, Nrep, Sec16a, Eif4a1, Qsox1, Man2b1, Gm12918, Arl1, Hnrnpm, A1bg,
Ugdh, Bltp3b, Actg1, Pnisr, Hmgcr, Eprs1, Ces3a, Ces2c, Luc7l3, Son, Nopchap1, Vtn, Rpl10-ps1, Sdr42e1, Dhcr24, Ces1c, Srrm2, Onecut2, mt-Atp6, Hnrnpul2, Abat, Mup11, Srpra, Selenot, Slc38a6,
Serp1, Prrc2a, Pcmtd1, Grn, Hsp90ab1, Mup18, Eif4g1, St3gal1, Dpyd, Hook3, C8b, C1ra, Canx, Nat8f2, Mup12, Gclc, Mug2, Serping1, Ptbp3, Ccar1, Bzw1, Atp13a3, Man1a

Down-regulated or lower (496):
Pah Hsd17b7 Hsd17b6 Aldh4a1 Serpind1 Slc38a4 Hmgcs1 Ugt1a5 Brap Cisd1 Hykk Tob1 Pnpla7 Mbl2 Lipc Chchd2 Atf5 Ndufa6 Gapdh Uqcrq Acat3 Bmf Klkb1 Abcg5 Apoc3
Lpin2 Sult2a7 Adk Mast3 Ghr Pctp Apoa5 Cyth1 Atp5pb Prdx5 Klf10 Cox8a Pdk2 Ccni Cep85 Fads3 Atp5mj Ndufb10 Abcg8 H2-K1 Rdh16 Vnn1 Slc7a2 Gstk1 Gm20708
Otc Me3 Apoh Cyp4a14 Fads1 Ahcy Cyp2a12 Papss2 Gabarapl1 Slc25a22 Etnppl Bhlhe40 Serf2 Itm2b Etfdh Cyp4a10 Cd81 Wfdc21 Ppargc1a Ca8 Dynlrb1 Cyp2c37 Slc6a13 Rida Tle5
Eno1 Cox4i1 Sqle Rhobtb1 Bsg Tmem205 Ptma Park7 H1f0 Pcbp2 Spp2 Gamt Cebpa Aqp8 Ephx2 Atp5f1c mt-Nd6 Sephs2 Slco1a4 Atp5pd Clmn Gabarap Atp5mf Cbs Hsd11b1
Acaa2 Cyp2a22 Gjb1 Rab2a Lamp1 Pcbd1 Apoc2l Gpam Nipsnap3b Fabp2 Cox7a2 Ngef Ehhadh Ak2 Slc25a1 Asgr2 Adh1 Pklr Id3 Aqp1 Hmgb1 Hs6st1 Dhtkd1 Ppia Selenop
Ifitm3 Aldh9a1 Akr1c13 Rps17 Cyp2d22 Cyp2b9 Hal Glt1d1 Per3 Usp2 C8g Thrsp Mpc2 Hsd17b11 Slc38a2 Gnpda1 Cox7c Pltp Me1 Naca Serpinf1 Apoc4 Gstt1 Rapgef4 Rdh9
Retreg1 Asl Kng2 Rnf103 Ttc38 Hba-a1 Cyp2b13 Ttr Cnn3 Sgk2 Vkorc1 Cyp2c69 Uqcr10 Ddt Ech1 Gstm2 Aldh1a7 9530068E07Rik Hoga1 Shpk Inmt Mt2 mt-Nd4 Rpl24 Atp5po
Ang Rgn Mfsd2a Msra Decr1 Cox6a1 Oat Tecr Rpl23a-ps3 Uqcrh Psap Rpl10-ps3 Trf Ei24 Eif1 Ube2b Slc25a5 Sqor Bag1 Retsat Rsrp1 Prdx6 mt-Nd2 Dusp6 Pcyt2
Dio1 Gstz1 Rac1 Chp1 Serpina7 Qprt Rcl1 Sdhc Bphl Etnk2 Cyp27a1 Uqcrfs1 Acss2 Echs1 Dgat2 Aadac Cdo1 Cish Tpt1 Gstm1 Atp6-ps Spry4 Pygl Elovl2 Uba52
Coq10b Ywhae Calr Nadk Bkgd Etfa Abcd3 Txn1 Got1 Cox5b Edf1 Aspg Atp5mg Upp2 Ndufb6 Gm29216 Ak4 Abhd14b Copz1 Rhoa Cox7b BC089597 Gsta2 Got2 Ctsb
Pgk1 Fgf1 Haao Scp2 S100a1 Furin Mtss1 Zfand6 Slc25a15 Azgp1 Nr1d2 Fzd4 Slc60a2a Rpl36al Sc5d Fkbp8 Pgpep1 Errfi1 Gpt Apoc1 Hibadh Alad Sod1 Amdhd1 Hsd17b13
Hpd Khk Fdft1 Pdk1 Pemt Oaz1 Gpx4 Wsb1 Sult1a1 Cyp2c40 Srebf1 Vdac1 Prdx1 Tpi1 Coxfa4 Hmgcs2 Calm1 Cyp3a59 Bhmt2 Gys2 Arg1 Tlcd1 Insig1 Nherf1 Klf13
Cobll1 Ftl1 Cox5a Bbox1 Gls2 Atp5pf Acadl Slc25a11 Acly Acot3 Cyp17a1 Hgd Sdhd Qdpr Akr1c6 H3f3b St3gal5 Mup3 mt-Nd1 Stard4 Mpc1 Uox Ptms Phlda1 Kng1
Atp5f1e Hamp2 Aldh1b1 Dbp Mup14 Ccl9 Sdha Gstt2 Fnip2 Slc22a27 Stard10 Cox6c Sds Ftcd Cyp51 Slc25a47 Fads2 Apoa2 Hint1 Akr1c20 Rps29 Lgals9 Ndufs5 Gpx1 Tst
Uqcr11 Miga1 Mt1 Ulk1 mt-Atp8 9030619P08Rik Ube2h Elovl5 Pecr Fau Idi1 Msmo1 Oaf Gnmt Cyp2d26 Sdhb Cox6b1 Gpt2 Etfb Slc27a2 Rnf152 Nsdhl Dhcr7 Cyp2c67 Slc25a25
Ciart Slc2a2 Reep6 Fxyd1 Rtn4 Mgll mt-Co2 Fdps Serpinc1 Ambp Plin2 Fam13a Uqcrb Cyp2a4 Slc35e2 Ces2e Dbi Eci2 Pdhb Mtrnr2l7 Dmgdh Mtch2 Ndufa13 B2m Atp5mc3
Tmbim6 Cfl1 Ndufb8 Npc1 Hagh Gm4952 Nit2 Acat2 Gpd1 Azin1 Slc19a2 Maob Lss Pex19 Scd1 Atp5f1d Slc10a1 Fabp1 Cyb5r3 Cyp2f2 Lims2 Agmat Fth1 Rpl35a Slc25a10
mt-Co3 Shmt1 Retreg2 Lpcat3 Igfbp4 Ndrg2 P4hb Echdc2 H2-Q10 Gm28438 Rarres2 Tmt1b Urah Glo1 H3f3a Atp5mc1 Uroc1 Mknk2 Slc29a1 Gpcpd1 Ndufv2 Ndufb3 Gm9104 Apoc2 Zpr1
Ca3 Cyp3a11 Clec2d Tcn2 Ndufb11 Aldh3a2 Cat Fasn Hlf mt-Nd3 Aldob N4bp2l1 Decr2 Fbp1 Sdc2 Alb Cyp2d10 Carhsp1 Asgr1 Rps27l Ddah1 Acaa1b St6gal1 Acacb Slco2b1
Nudt7 Cyb5b Cyp3a41a Slc38a3 Gnas Atp5me Rbp4 Atp5f1a Pde4b Rgs16 Tef Hao2 Mgst1 Bdh1 Ttc36 Lpin1 Trak1 Ybx1 Pck1 Ndufb9 Gstt3
